Organism: Homo sapiens
Source: Enrichr library Proteomics Drug Atlas 2023
Set type: proteins whose abundance changes after treatment with a compound
Resource: https://www.nature.com/articles/s41587-022-01539-0

Up-regulated or higher (145):
- NPHP1 (nephrocystin 1)
- LRP1 (LDL receptor related protein 1)
- TMEM131L (transmembrane 131 like)
- OSGEPL1 (O-sialoglycoprotein endopeptidase like 1)
- POLR2I (RNA polymerase II subunit I)
- DIXDC1 (DIX domain containing 1)
- SUGCT (succinyl-CoA:glutarate-CoA transferase)
- UBXN2B (UBX domain protein 2B)
- XYLT2 (xylosyltransferase 2)
- OGG1 (8-oxoguanine DNA glycosylase)
- HSD11B2 (hydroxysteroid 11-beta dehydrogenase 2)
- ARL4A (ARF like GTPase 4A)
- SLC6A9 (solute carrier family 6 member 9)
- ZNF431 (zinc finger protein 431)
- ZFP36 (ZFP36 zinc finger CCCH-type)
- PLD1 (phospholipase D1)
- MBIP (MAP3K12 binding inhibitory protein 1)
- ARHGEF37 (Rho guanine nucleotide exchange factor 37)
- DEDD (death effector domain containing)
- ZNF114 (zinc finger protein 114)
- SLC38A9 (solute carrier family 38 member 9)
- PEX26 (peroxisomal biogenesis factor 26)
- TFR2 (transferrin receptor 2)
- SORT1 (sortilin 1)
- USP12 (ubiquitin specific peptidase 12)
- RARG (retinoic acid receptor gamma)
- GPN2 (GPN-loop GTPase 2)
- KLF4 (KLF transcription factor 4)
- S100A2 (S100 calcium binding protein A2)
- ZNF587B (zinc finger protein 587B)
- TMEM184C (transmembrane protein 184C)
- RPS26 (ribosomal protein S26)
- EPHB3 (EPH receptor B3)
- HES1 (hes family bHLH transcription factor 1)
- HYKK (hydroxylysine kinase)
- REV3L (REV3 like, DNA directed polymerase zeta catalytic subunit)
- CCDC112 (coiled-coil domain containing 112)
- ZBTB8A (zinc finger and BTB domain containing 8A)
- E4F1 (E4F transcription factor 1)
- KCNAB2 (potassium voltage-gated channel subfamily A regulatory beta subunit 2)
- ZNF28 (zinc finger protein 28)
- ZNF304 (zinc finger protein 304)
- FOXJ3 (forkhead box J3)
- SOCS2 (suppressor of cytokine signaling 2)
- TIGD5 (tigger transposable element derived 5)
- CDC42SE2 (CDC42 small effector 2)
- COX20 (cytochrome c oxidase assembly factor COX20)
- PDGFC (platelet derived growth factor C)
- NKD2 (NKD inhibitor of Wnt signaling pathway 2)
- PPP1R26 (protein phosphatase 1 regulatory subunit 26)
- RNF5 (ring finger protein 5)
- GNB5 (G protein subunit beta 5)
- KIZ (kizuna centrosomal protein)
- ZNF814 (zinc finger protein 814)
- NDUFB5 (NADH:ubiquinone oxidoreductase subunit B5)
- HLA-B (major histocompatibility complex, class I, B)
- FAT2 (FAT atypical cadherin 2)
- ARL14EPL (ARF like GTPase 14 effector protein like)
- GMCL2 (germ cell-less 2, spermatogenesis associated)
- ARHGEF39 (Rho guanine nucleotide exchange factor 39)
- BCORL1 (BCL6 corepressor like 1)
- TRIM44 (TRIM family member 44)
- NEK6 (NIMA related kinase 6)
- SLC6A6 (solute carrier family 6 member 6)
- GUCD1 (guanylyl cyclase domain containing 1)
- AZGP1 (alpha-2-glycoprotein 1, zinc-binding)
- RASSF2 (Ras association domain family member 2)
- FKRP (fukutin related protein)
- TBPL2 (TATA-box binding protein like 2)
- FAM221A (family with sequence similarity 221 member A)
- CELSR3 (cadherin EGF LAG seven-pass G-type receptor 3)
- DEPDC7 (DEP domain containing 7)
- STXBP6 (syntaxin binding protein 6)
- DENND6A (DENN domain containing 6A)
- BCO2 (beta-carotene oxygenase 2)
- KLHL25 (kelch like family member 25)
- ZNF618 (zinc finger protein 618)
- SON (SON DNA and RNA binding protein)
- VSIR (V-set immunoregulatory receptor)
- NR1D2 (nuclear receptor subfamily 1 group D member 2)
- LTBR (lymphotoxin beta receptor)
- NMNAT3 (nicotinamide nucleotide adenylyltransferase 3)
- PPP1R3D (protein phosphatase 1 regulatory subunit 3D)
- ZBTB5 (zinc finger and BTB domain containing 5)
- KSR2 (kinase suppressor of ras 2)
- CDCA7 (cell division cycle associated 7)
- MSL3 (MSL complex subunit 3)
- AUNIP (aurora kinase A and ninein interacting protein)
- RAD54L (RAD54 like)
- ZNF714 (zinc finger protein 714)
- HEXIM2 (HEXIM P-TEFb complex subunit 2)
- ZNF286A (zinc finger protein 286A)
- ZNF92 (zinc finger protein 92)
- MEX3C (mex-3 RNA binding family member C)
- DNM1 (dynamin 1)
- ZNF480 (zinc finger protein 480)
- RABEP2 (rabaptin, RAB GTPase binding effector protein 2)
- CDC25A (cell division cycle 25A)
- PXMP4 (peroxisomal membrane protein 4)
- KLHL9 (kelch like family member 9)
- TSPAN4 (tetraspanin 4)
- TTC7A (tetratricopeptide repeat domain 7A)
- COMTD1 (catechol-O-methyltransferase domain containing 1)
- UHMK1 (U2AF homology motif kinase 1)
- MLLT6 (MLLT6, PHD finger containing)
- MVB12B (multivesicular body subunit 12B)
- NABP1 (nucleic acid binding protein 1)
- NDUFB8 (NADH:ubiquinone oxidoreductase subunit B8)
- GATD1 (glutamine amidotransferase class 1 domain containing 1)
- CYP24A1 (cytochrome P450 family 24 subfamily A member 1)
- UBE2W (ubiquitin conjugating enzyme E2 W)
- GPRC5B (G protein-coupled receptor class C group 5 member B)
- METRN (meteorin, glial cell differentiation regulator)
- SNAI1 (snail family transcriptional repressor 1)
- RNF13 (ring finger protein 13)
- CKM (creatine kinase, M-type)
- RAB24 (RAB24, member RAS oncogene family)
- MRPL42 (mitochondrial ribosomal protein L42)
- BRD8 (bromodomain containing 8)
- FGD6 (FYVE, RhoGEF and PH domain containing 6)
- ZNF460 (zinc finger protein 460)
- GATA6 (GATA binding protein 6)
- GFOD1 (Gfo/Idh/MocA-like oxidoreductase domain containing 1)
- PMF1 (polyamine modulated factor 1)
- LRRC20 (leucine rich repeat containing 20)
- RALGAPA2 (Ral GTPase activating protein catalytic subunit alpha 2)
- LYRM1 (LYR motif containing 1)
- DMWD (DM1 locus, WD repeat containing)
- ATN1 (atrophin 1)
- EPB41L1 (erythrocyte membrane protein band 4.1 like 1)
- NEB (nebulin)
- FAM241B (family with sequence similarity 241 member B)
- COQ4 (coenzyme Q4)
- PIGQ (phosphatidylinositol glycan anchor biosynthesis class Q)
- CECR2 (CECR2 histone acetyl-lysine reader)
- RMI2 (RecQ mediated genome instability 2)
- ZNF35 (zinc finger protein 35)
- ATP8B3 (ATPase phospholipid transporting 8B3)
- ZRANB1 (zinc finger RANBP2-type containing 1)
- SPIN2B (spindlin family member 2B)
- DNAJB9 (DnaJ heat shock protein family (Hsp40) member B9)
- B2M (beta-2-microglobulin)
- ARID5B (AT-rich interaction domain 5B)
- RAB27A (RAB27A, member RAS oncogene family)
- ADCY5 (adenylate cyclase 5)

Down-regulated or lower (145):
- ACTN4 (actinin alpha 4)
- ADGRE2 (adhesion G protein-coupled receptor E2)
- AFAP1L1 (actin filament associated protein 1 like 1)
- AGTPBP1 (ATP/GTP binding carboxypeptidase 1)
- AGTRAP (angiotensin II receptor associated protein)
- ALPK1 (alpha kinase 1)
- ALPK3 (alpha kinase 3)
- AMDHD1 (amidohydrolase domain containing 1)
- ANTXR2 (ANTXR cell adhesion molecule 2)
- ANXA1 (annexin A1)
- APLF (aprataxin and PNKP like factor)
- APOE (apolipoprotein E)
- ARG2 (arginase 2)
- ASAP3 (ArfGAP with SH3 domain, ankyrin repeat and PH domain 3)
- BACH2 (BACH transcriptional regulator 2)
- BCL3 (BCL3 transcription coactivator)
- BLOC1S3 (biogenesis of lysosomal organelles complex 1 subunit 3)
- C7 (complement C7)
- CALM2 (calmodulin 2)
- CALU (calumenin)
- CASP4 (caspase 4)
- CCDC158 (coiled-coil domain containing 158)
- CCDC9B (coiled-coil domain containing 9B)
- CCT6B (chaperonin containing TCP1 subunit 6B)
- CGRRF1 (cell growth regulator with ring finger domain 1)
- CLIC6 (CLIC family member 6)
- CYB5A (cytochrome b5 type A)
- DALRD3 (DALR anticodon binding domain containing 3)
- DDTL (D-dopachrome tautomerase like)
- DEAF1 (DEAF1 transcription factor)
- DENND4B (DENN domain containing 4B)
- DNAL4 (dynein axonemal light chain 4)
- DPP4 (dipeptidyl peptidase 4)
- DPY19L2 (dpy-19 like 2)
- DST (dystonin)
- DUOX1 (dual oxidase 1)
- ENOX2 (ecto-NOX disulfide-thiol exchanger 2)
- FBXL8 (F-box and leucine rich repeat protein 8)
- FGFBP1 (fibroblast growth factor binding protein 1)
- FKTN (fukutin)
- FRMPD3 (FERM and PDZ domain containing 3)
- FTL (ferritin light chain)
- GAREM1 (GRB2 associated regulator of MAPK1 subtype 1)
- GJC1 (gap junction protein gamma 1)
- GLDC (glycine decarboxylase)
- GTF2A1 (general transcription factor IIA subunit 1)
- GTF2A2 (general transcription factor IIA subunit 2)
- GXYLT1 (glucoside xylosyltransferase 1)
- HBA1 (hemoglobin subunit alpha 1)
- HGH1 (HGH1 cochaperone)
- HLA-E (major histocompatibility complex, class I, E)
- HMGB2 (high mobility group box 2)
- IQCB1 (IQ motif containing B1)
- KLK7 (kallikrein related peptidase 7)
- LGALS3 (galectin 3)
- LINS1 (lines homolog 1)
- LMNA (lamin A/C)
- MAP3K9 (mitogen-activated protein kinase kinase kinase 9)
- MATR3 (matrin 3)
- MCOLN2 (mucolipin TRP cation channel 2)
- MED19 (mediator complex subunit 19)
- METTL22 (methyltransferase 22, Kin17 lysine)
- MIEF1 (mitochondrial elongation factor 1)
- MIF (macrophage migration inhibitory factor)
- MREG (melanoregulin)
- MT1E (metallothionein 1E)
- MT2A (metallothionein 2A)
- MVK (mevalonate kinase)
- MXRA7 (matrix remodeling associated 7)
- MYH13 (myosin heavy chain 13)
- MYO15B (myosin XVB)
- MYZAP (myocardial zonula adherens protein)
- NAT14 (N-acetyltransferase 14 (putative))
- NDST2 (N-deacetylase and N-sulfotransferase 2)
- NEMP2 (nuclear envelope integral membrane protein 2)
- NENF (neudesin neurotrophic factor)
- NF1 (neurofibromin 1)
- NRP1 (neuropilin 1)
- OVCA2 (OVCA2 serine hydrolase domain containing)
- PBLD (phenazine biosynthesis like protein domain containing)
- PGBD2 (piggyBac transposable element derived 2)
- PIGL (phosphatidylinositol glycan anchor biosynthesis class L)
- PIGU (phosphatidylinositol glycan anchor biosynthesis class U)
- PKM (pyruvate kinase M1/2)
- PLEKHG4 (pleckstrin homology and RhoGEF domain containing G4)
- PLXNB2 (plexin B2)
- PNKD (PNKD metallo-beta-lactamase domain containing)
- POLE4 (DNA polymerase epsilon 4, accessory subunit)
- PPP2R3A (protein phosphatase 2 regulatory subunit B''alpha)
- PRMT6 (protein arginine methyltransferase 6)
- PROSER3 (proline and serine rich 3)
- PSMD4 (proteasome 26S subunit ubiquitin receptor, non-ATPase 4)
- PTPRS (protein tyrosine phosphatase receptor type S)
- RASGRP2 (RAS guanyl releasing protein 2)
- RCAN1 (regulator of calcineurin 1)
- RELT (RELT TNF receptor)
- RFX7 (regulatory factor X7)
- RINL (Ras and Rab interactor like)
- RNF135 (ring finger protein 135)
- RNF139 (ring finger protein 139)
- RPAIN (RPA interacting protein)
- SASH1 (SAM and SH3 domain containing 1)
- SAXO6 (stabilizer of axonemal microtubules 6)
- SERPINB8 (serpin family B member 8)
- SGSM3 (small G protein signaling modulator 3)
- SH3BGRL2 (SH3 domain binding glutamate rich protein like 2)
- SHROOM1 (shroom family member 1)
- SLC25A15 (solute carrier family 25 member 15)
- SLC39A11 (solute carrier family 39 member 11)
- SLC67A1 (solute carrier family 67 member 1)
- SLC6A17 (solute carrier family 6 member 17)
- SMTN (smoothelin)
- SRSF8 (serine and arginine rich splicing factor 8)
- STC2 (stanniocalcin 2)
- STK40 (serine/threonine kinase 40)
- STMN2 (stathmin 2)
- SUMO1 (small ubiquitin like modifier 1)
- SZT2 (SZT2 subunit of KICSTOR complex)
- TACSTD2 (tumor associated calcium signal transducer 2)
- TDRD6 (tudor domain containing 6)
- TFAP2E (transcription factor AP-2 epsilon)
- TIMM8A (translocase of inner mitochondrial membrane 8A)
- TM2D3 (TM2 domain containing 3)
- TMEM120A (transmembrane protein 120A)
- TMEM129 (transmembrane protein 129, E3 ubiquitin ligase)
- TMEM208 (transmembrane protein 208)
- TMEM263 (transmembrane protein 263)
- TMTC2 (transmembrane O-mannosyltransferase targeting cadherins 2)
- TPGS2 (tubulin polyglutamylase complex subunit 2)
- TRIM7 (tripartite motif containing 7)
- TSPAN33 (tetraspanin 33)
- TVP23C (trans-golgi network vesicle protein 23 homolog C)
- WDR5B (WD repeat domain 5B)
- WWC3 (WWC family member 3)
- ZBED2 (zinc finger BED-type containing 2)
- ZFPM1 (zinc finger protein, FOG family member 1)
- ZNF16 (zinc finger protein 16)
- ZNF22 (zinc finger protein 22)
- ZNF268 (zinc finger protein 268)
- ZNF316 (zinc finger protein 316)
- ZNF337 (zinc finger protein 337)
- ZNF445 (zinc finger protein 445)
- ZNF451 (zinc finger protein 451)
- ZNF525 (zinc finger protein 525)
- ZNF721 (zinc finger protein 721)

Set: STK155799
